Silenced gene: SLC25A25
Species: Homo sapiens
Database: CM4AI KOLF21J CRISPRi Gene Perturbation Atlas, Harmonizome

Up-regulated genes (200):
ABCB11, ABCC12, ABRA, ADAM18, ADAM21, AGR2, ALOXE3, AMN, ANTXRL, AOC1, APOH, APOL3, AVPR2, B3GNT9, BAHCC1, BEND7, BHLHA15, BLNK, BPIFC, BRICD5, C15orf62, C1QL3, C1QTNF9B, C20orf173, C2CD4A,
CCDC122, CCDC177, CCNA1, CD19, CD6, CD80, CDH18, CDT1, CFAP299, CLCA4, CLEC18C, CLEC4D, CLRN2, COX8C, CPLX1, CPZ, CSF3R, CST7, CT55, CTAGE9, CYP24A1, DCUN1D1, DIPK2A, DLL4, DNAH2,
EFCAB12, ENPP6, ENTHD1, EPHB3, ETV3L, FADS6, FAM90A1, FATE1, FEM1A, FGD2, FGF6, FGFBP1, FNDC9, FOSL2, GAL, GATA3, GBP3, GLUD2, GOLGA6A, GPR149, GPR26, HCRTR2, HIGD1C, HNRNPL, HOPX,
HORMAD1, HSPB6, HTR3B, IFIT1B, IL1A, IL1RAP, JAML, KIF12, KIF15, KLK15, KLK3, KLK5, LDHA, LGALS2, LILRA4, LNPK, LOC107986837, LOC114841035, LOC124906010, LONP1, LPA, LTB, LY6G6C, LYVE1, MECR,
MEIOSIN, MEP1B, MFRP, MPL, MRO, MS4A7, NAA35, NDUFS7, NMU, NPIPB7, NR1I3, NTSR2, OCLN, OPRK1, OR2A25, OSGIN1, PADI3, PARP15, PCDHGA11, PCDHGA2, PCDHGA3, PDE6C, PDXP, PFN4, PIGZ,
PLA2G1B, PLEKHJ1, PNLIP, PNMA6F, PNMA8B, POLR1H, POTEI, PRDM12, PRDM7, PRELP, PRM1, PRPH, PRR4, PRSS57, PRTN3, PRXL2A, PSD2, PTGS1, PYCARD, RAG1, RBBP8NL, RFPL2, RIMBP2, RNF224, ROBO4,
RRS1, S100A1, S100G, S1PR1, SCEL, SCG2, SELPLG, SH3GL3, SIAH3, SIGLEC5, SIM2, SLC22A3, SLC26A9, SLC28A3, SLC38A11, SLC39A5, SLC5A10, SLC9A3, SMCO1, SMIM18, SMIM28, SNAI2, SOFU1, SORCS1, SOST,
SPINK13, SQOR, SRD5A2, SULT2A1, TAL2, TAPBPL, TAS2R1, TLE6, TMEM176A, TMEM275, TMPRSS12, TREM2, TRIM45, TRIM61, TRIM73, TRPM5, TXNDC8, UGT2B4, UNC45B, XKR3, YIPF7, ZNF385B, ZNF473, ZNF98, ZPLD1
